Organism: Homo sapiens
Source: Harmonizome dataset Carcinogenome Chemical Perturbation Carcinogenicity Signatures
Set type: small molecule perturbation
Association: gene-small molecule perturbation associations by differential expression of gene following small molecule perturbation
Measurement: gene expression by L1000 assay

Increased expression (20):
- CYCS (cytochrome c, somatic)
- UBQLN2 (ubiquilin 2)
- HLA-DMA (major histocompatibility complex, class II, DM alpha)
- SYNE2 (spectrin repeat containing nuclear envelope protein 2)
- GSTZ1 (glutathione S-transferase zeta 1)
- NUDT9 (nudix hydrolase 9)
- INPP4B (inositol polyphosphate-4-phosphatase type II B)
- RRS1 (regulator of ribosome synthesis 1)
- CHN1 (chimerin 1)
- LCN2 (lipocalin 2)
- RELB (RELB proto-oncogene, NF-kB subunit)
- CCL2 (C-C motif chemokine ligand 2)
- ICAM1 (intercellular adhesion molecule 1)
- HSPA1A (heat shock protein family A (Hsp70) member 1A)
- GDPD5 (glycerophosphodiester phosphodiesterase domain containing 5)
- CXCL2 (C-X-C motif chemokine ligand 2)
- SATB1 (SATB homeobox 1)
- PPARG (peroxisome proliferator activated receptor gamma)
- RAB21 (RAB21, member RAS oncogene family)
- RAB11FIP1 (RAB11 family interacting protein 1)

Decreased expression (26):
CDC20 TLR4 CDC25B TNFRSF21 DHRS7 PPP2R5E CD320 CASP7 CD58 PCNA ZMIZ1 GNAS CPNE3 CCNH TPH1 PCK2 XPO7 MANEA BIRC2 RALA ARID4B ANKRD36C STXBP3 HERPUD1 FBXL12
FGL2

Gene list: CRCGN009_HEPG2_24H:L01
aspirin 39.8 um perturbation at 24 h in HEPG2 (Carcinogenome)
